Gene set: PIK3CA knockdown 96h A375
Species: Homo sapiens
Database: Enrichr library L1000 Kinase and GPCR Perturbations
Set type: genes differentially expressed after knockdown, knockout, mutation or overexpression of the named gene
Resource: https://clue.io/

Up-regulated or higher (300):
ABCA5, ACOT11, ACOX1, ACTA2, ADAMTS8, ADPRH, AGAP2, AGK, AGO4, ALPG, ALPP, ALX4, AMPD2, ANAPC2, ANKRD1, ANXA2P3, APAF1, APOC4, ARHGAP1, ARHGEF12, ASIC3, ATP4A, ATP4B, ATP9A, AVP,
AVPR2, B3GALT2, BMP1, BOP1, BRCA2, BRF1, BTRC, C22orf31, C5AR2, CACFD1, CARD10, CASP10, CAT, CCDC134, CCDC57, CCDC87, CCZ1, CDADC1, CDC14A, CDK13, CEP164, CEP83, CFAP298, CHST3, CHST5,
CLCN5, CLCN7, CLEC16A, CLTCL1, COL11A2, COL6A1, COLQ, CPEB3, CPNE6, CSF2RA, CSNK1G1, CUL4A, CYTH3, DCAF8, DCAKD, DDR1-DT, DDX27, DDX31, DDX51, DOCK5, DTX3, EDN2, EEA1, EEF1AKMT2, ELOVL6,
EMSY, ENTPD7, EPHA3, EXTL1, FARSA, FBXL6, FCF1, FETUB, FGD1, FGF22, FKBP1A, FN3K, FOXC2, GABRA2, GAN, GART, GBF1, GCKR, GDNF, GGA1, GGA3, GJB3, GJC2, GOLGA4, GOLGA6A,
GOSR1, GPR21, GPR32, GRIK2, GRK4, GRM1, GTPBP3, GUF1, H2AC15, H2AC4, H2BC10, H2BC11, H3-4, HDGFL3, HERC4, HIBCH, HIKESHI, HIPK3, HR, HS3ST3B1, HTN3, IDUA, IFNA6, IGH, IL18BP,
IL1RN, INPP4A, INSL3, INTS1, IRF5, JAK3, JPH2, KCNG1, KCNIP2, KCNQ4, KCTD13, KCTD5, KDM3A, KHDRBS2, KIAA1614, KLF12, KLF17P1, KRT3, KRT33B, KRT8P12, KSR1, LCMT2, LGI2, LILRA5, LIMK2,
LINC00342, LINC01565, LOC100170939, LOC100272216, LOC100508797, LSS, LYZL6, MACF1, MAPK8IP3, MASP2, MBD1, MED25, MEGF6, MIA3, MICALL1, MIER2, MINDY2, MLL4, MLLT1, MTHFSD, MYBBP1A, MYT1, N4BP2L2-IT2, NAA60, NACA2,
NADK, NEUROG3, NFKB2, NFRKB, NISCH, NKX2-5, NOCT, NOTCH1, NPFF, NR2C2, NR6A1, NUP214, OR2F1, OSGEP, OXCT2, P4HTM, PAX1, PCCA, PFKFB2, PGGT1B, PHLDB1, PIDD1, PLA2G6, PLCB2, PLCE1,
PLXNB2, POLR2A, POLRMT, PPCDC, PPFIA1, PPFIA2, PRICKLE3, PRMT8, PRX, PTPN21, PTPRR, PXN, PYGO1, QTGAL, RABEPK, RASAL2, RECQL5, RGR, RGS7, RHOD, RHOT2, RIF1, RNGTT, RRP12, RXRB,
S1PR2, SDC2, SDHB, SH2D3A, SH3BP2, SIPA1L1, SIX5, SLC12A3, SLC12A4, SLC12A6, SLC25A16, SLC52A2, SLC8A1, SLC9A1, SMAD4, SMPDL3B, SNRK, SNRNP70, SNX29, SOX1, SP1, SPIDR, SPPL2B, SPRING1, SRRT,
ST3GAL4, STK38, STRADA, SUGP2, SUPT7L, SYNGR1, TAF1C, TAF4B, TAPT1, TBC1D22B, TEKT2, TEX13B, TGS1, TJAP1, TMEM238L, TMEM94, TNK2, TONSL, TREH, TRIM10, TRIM15, TRIM31, TTC22, TTC38, TTLL5,
TTPA, TUBBP5, TUT1, UBE2W, UBE3B, UBR4, UNC5B, USP22, USP34, VAV2, VENTXP1, VEZT, VIM, WNT10B, WRN, ZC3H7B, ZER1, ZNF137P, ZNF175, ZNF180, ZNF268, ZNF37BP, ZNF518A, ZNF770, ZNF787

Down-regulated or lower (300):
MINDY1, RPLP0, IP6K1, NDUFAF1, RABEP2, STIM1, ZFPL1, NCKIPSD, NPC1L1, MGC2889, GIPR, PPY2P, OLA1, PACC1, ELOA2, CD9, XRCC1, MLF2, TMEM74B, PRKAR2A, BAD, EXOC2, PRUNE1, CINP, ABHD11,
HSPA14, NF2, LINC00652, TUBGCP4, ZCWPW1, P3H3, TBL2, MAPK11, DGCR11, PGAP2, CHAT, PPIH, TTLL7, CSTF2, USP39, TRAV8-3, LGALS13, NIPSNAP1, PDZD7, POU3F3, RPS28, SMPDL3A, EGFR, ASAP1-IT1, ABHD8,
REG1CP, PDX1, RBMX2, METTL5, HDAC3, FRMD8, RFC1, PDC, MYCBP, PNLIPRP1, PLA2G2E, EEF1A2, FSHR, VN1R1, CCDC33, ZNF671, RBM19, GNPDA1, ACSM5, NAGK, TBX6, SRGN, FAM3A, TADA3, ACSM1,
PPBPP2, GET3, GUCA1B, KRT37, COL19A1, GUCY2D, LINC00474, TBL1Y, SZRD1, METTL2B, AMIGO2, DHX34, CYLC1, ADAM18, VRK2, QPCTL, MAML3, EFNB1, SNPH, SPICE1, MIR600HG, PTK7, MTNR1B, USP2, MSN,
RIMS3, PLAGL2, ADH5, PIWIL2, CTRL, SCMH1, KLF8, PIGQ, TRPM1, CXCR3, SMIM8, PYCR3, SAA3P, PIN1P1, POU3F2, LRRC75B, OTUD7B, TMEM59, LGALS4, ZDHHC6, CABP2, SMG6, CRY2, GNAQ, OR7E19P,
OR2J2, ST3GAL2, LGALS1, RMND5B, FGR, IDI1, CPLX2, CARHSP1, RNF2, PIGK, ASB4, CALML4, PRCC, RPL12, LRP10, FAM76A, JAK1, NAA11, LOC441601, MRPS14, ARID3A, UBIAD1, GABARAPL3, PPP2R5C, ARSD,
H2BC15, TRMT44, HEATR1, OR10H2, KRT19P2, COPB2, URI1, CDC23, SPRY1, AQR, RPS6, SNX3, PRKAA2, PSG11, TM4SF1, SGK1, CNGB3, CDK5, UBE2D4, CCDC28A, CHRNA4, ATP8B3, RTN3, RALB, POLB,
FAM110D, CIDEB, CCIN, MT2A, EIPR1, SLC50A1, ZNF444, SHANK2, RABL3, MT1X, SMIM2, AARS1, KIAA1654, LIMS3, GLRX5, ORC3, DELEC1, ZNHIT2, CRYBB2P1, SCARB1, LENEP, CRYGB, PBX2, SPO11, PPIB,
ADRA1B, AGFG2, ILK, LOC100507284, CRYBA1, CASS4, UBE2B, HTR7P1, SPACA1, SNTB2, USP49, GPR75, ZNF287, GLP1R, LOC100128640, TAS2R13, VDAC1, VPS39, SERGEF, JADE2, RND2, ARHGEF17, FAM234B, TPRKB, RPS13,
PPP2R2D, RPS19, DIO3, LPGAT1, GPN3, PISD, IFNA5, GAPDH, DHRS7, NIT1, EPB41L5, PCNX2, EIF2S2, TUB, NTSR2, BRWD1, CRLF3, DNAJC8, FAM171A1, CORO1B, TAPBPL, COPS7B, TBL3, NUP88, OR7A10,
PHB2, RNF113A, PRR7, DENND4C, TUBG1, LPAR6, TAAR3P, FAM131B, STUB1, RLIG1, INTS12, ATP2B3, CLOCK, ADAM5, TGOLN2, TIAM1, SPRYD7, GRAP2, TMEM209, FGF23, JPT2, VEGFB, PCGF1, ATG10, MTMR7,
ARHGDIB, MORC1, DNM1L, LMX1B, LOC57399, CLPS, BEAN1, ENSA, TRPM3, ICMT, SLC6A2, HAT1, FAM182B, ZBTB14, NOX3, APBA3, LMAN2, ACSBG1, CDKN2D, UNC93A, CFAP74, NR0B1, PREPL, OR3A2, ADRA1A
